# Overexpression Proliferation Drivers Mammary GSE109326 3

Organism: Homo sapiens
Source: Enrichr library RNAseq Automatic GEO Signatures Human
Set type: genes differentially expressed between conditions of a GEO RNA-seq study

Up-regulated or higher (250):
ABCA12, ABLIM1, ABTB3, ADGRF4, ADGRG1, AK4, ALDH1A3, ALS2CL, ANO9, ANXA3, ANXA8, ANXA8L1, AP1M2, APOL1, AREG, ARHGAP25, ARHGAP8, ARHGEF16, ARHGEF3, ARTN, BAIAP2L1, BCAM, BDKRB2, BICDL1, BST2,
BTG2, C1orf116, CA12, CA2, CALML3, CASP14, CBLC, CCDC120, CCND2, CDC42BPG, CDC50B, CDH1, CDH3, CDIP1, CDK18, CDKN1A, CDS1, CELSR2, CKMT1A, CKMT1B, CLCA2, CLMN, CNTN1, COBLL1, COL17A1,
CREG1, CRYBG2, CSTA, CTSV, CXCL10, CXCL11, CXCL9, DAPP1, DDR1, DEPP1, DSC2, DSCAM, DSG3, DSP, DTX4, ELMO3, EPAS1, EPCAM, EPHA1, EPN3, EPS8L1, EPS8L2, ESRP1, ESRP2, F11R,
FAT2, FBXO2, FDXR, FERMT1, FEZ1, FGFBP1, FGFR2, FGFR3, FHOD3, FST, FXYD3, GALNT18, GBP4, GJB3, GJB5, GM2A, GPR87, GPRC5A, GRHL2, GSDMA, HAS3, HBEGF, HERC6, HES2, HK2,
HLA-F, HOOK1, HR, HSPG2, IDO1, IFI30, IFI6, IFIH1, IFIT1, IFIT2, IFIT3, IFITM1, IGSF3, IGSF9, IL1A, IL1B, INPP5D, IRF6, ISG15, ITGA2, ITGA6, ITGB4, ITGB6, JAG2, KAZN,
KDF1, KIAA0040, KIAA1217, KLC3, KLHL13, KLK10, KLK5, KLK7, KREMEN1, KRT15, KRT16, KRT18, KRT5, KRT6A, KRT6B, KRT8, LAD1, LAMA3, LAMB3, LAMP3, LRATD2, LSR, MAL2, MAP7, MAPK13,
MARVELD3, MBP, MDFI, MICAL2, MISP, MOB3B, MPZL2, MREG, MST1R, MTSS1, MX1, MYO5B, NDRG1, NGFR, NIBAN1, NIPAL1, NOTCH1, OAS1, OAS2, OAS3, OASL, P3H2, PAK6, PARD6G, PATJ,
PERP, PKP3, PLEKHA6, PLEKHG1, PLIN4, PNLIPRP3, PPIF, PPP1R14C, PRKCH, PROM2, PRRG4, PRSS8, PRXL2A, PSTPIP2, PTAFR, PTGES, PYGL, RAB25, RAB38, RAPGEFL1, RASSF6, RHOD, RIMS3, RPS6KA1, RSAD2,
S100A14, S100A2, SAA1, SACK1B, SACK1F, SCNN1A, SDC1, SDCBP2, SEMA3B, SERPING1, SFN, SFRP1, SH2D3A, SH3BP1, SLC2A9, SLC3A2, SLC6A11, SLC7A5, SLC7A8, SMOC1, SOX15, SPATA18, SPINT1, SPINT2, SRC,
ST14, ST6GALNAC2, SYK, SYT8, TACSTD2, TENM2, TGFA, TINAGL1, TM7SF3, TMEM40, TMEM79, TNFRSF10B, TNFSF10, TNS4, TP53, TP63, TPD52L1, TRIM22, TRIM29, TSPAN1, WARS1, WNT7A, WWC1, XDH, ZNF385A

Down-regulated or lower (250):
P3H1, ATP2B1, TSPAN5, GLIS1, FZD7, REPS2, COL3A1, ADAMTS15, PRSS23, HS3ST3B1, RNF24, KCNMA1, NR2F1, DAPK1, TRAM2, POSTN, ADGRA2, SPARC, ADAMTS6, PDGFRB, VSTM2L, PXDN, SLIT2, HTR1D, PLPP3,
ZCCHC24, LRIG1, ACKR1, ROR1, ABCC3, SLIT3, CITED2, PAK3, DKK1, SERPINE2, CCBE1, HMOX1, CD180, NREP, COL6A3, SERPINE1, GLIPR1, SERPINF1, SLC17A5, MYPN, FN1, DSEL, FBLN1, TIPE3, CADM3,
FBN1, COL4A1, RPS6KA2, CHN1, CCN2, PMP22, BICC1, LIX1L, CD99L2, DPT, CDH2, ADAMTS1, BIN1, GADD45B, SYT11, COL5A2, ITGA10, DIXDC1, MN1, MMP19, CCN1, FAP, ABHD2, TGM2, ZBTB16,
LPAR1, AOX1, COL8A1, NNMT, KRT81, FAM114A1, MFGE8, DKK3, VCAN, RASA3, TBC1D19, ALDH3B1, MAGED1, FBLN5, TMSB4X, SLITRK6, MLPH, FAXDC2, FTH1, TNS2, COL6A1, TWIST1, HHAT, RGS4, LMO7,
SHISA9, NEBL, NEGR1, FHL1, SH3RF3, MAP1A, ANXA6, ADAM12, IL1R1, FSTL1, THBS1, GDF5, FRMD6, ST3GAL5, GNG11, NPC2, PTGER4, SUSD2, ACSL1, APCDD1L, DLC1, COL4A2, IGFBP4, LRP1, THY1,
KANK2, INSIG1, PPM1H, KCNJ15, TSC22D3, CREB3L2, DOCK10, DDR2, ARHGAP18, GAS6, MAGED2, CMKLR1, SEMA5A, CMKLR2, PRR16, MXD4, SV2A, TIMP1, SEC24D, PID1, CDH11, KDELR3, BGN, MAP1B, IRS2,
FGFR1, IGFBP7, KCNIP3, ARHGEF40, ANKH, ATP8B2, KCNB1, OLFML3, ATP8B1, RHOBTB3, SHISAL1, STARD13, DCBLD1, TAGLN, PRRX1, SLC26A2, NTN4, FAM180A, IGF2, SERTAD4, PLA2R1, OLFML2A, COL1A2, LTBP1, VIM,
TNS3, ABCA6, MAN1A1, GREM1, CEMIP, CPNE7, PRDM8, ADAM19, KCNJ6, HS3ST3A1, P4HA3, PCDH9, AMIGO2, NID1, WNT5B, NRP1, NALCN, ROS1, PTX3, PEG10, CYP1B1, DDAH1, HSPA5, FAT4, SLCO2A1,
FERMT2, AQP1, CTSB, RGL1, LOX, CDKN2C, CDH18, S1PR3, NTM, BPGM, AXL, TUBA1A, ABI3BP, PTGER2, IGFBP3, PCDHGB4, IGF2BP3, CYBRD1, DPYSL3, HRH1, CCDC80, FOXC2, FAM167A, TNS1, COL1A1,
F2R, SNED1, SPOCK1, PDGFC, STC2, HHIP, PRKCA, GALNT10, CDKN2B, CYTIP, PRUNE2, MGLL, KANK4, VEGFC, ZEB1, NEXN, PKIB, PXK, MMP2, SYT7, EML1, MSRB3, PRKD1, TMTC1, UGDH

Study: GSE109326
